Organism: Homo sapiens
Source: Harmonizome dataset Tahoe Therapeutics Tahoe 100M Perturbation Atlas
Set type: drug perturbation
Association: gene-drug perturbation associations by differential expression of gene following drug perturbation
Measurement: gene expression by RNA-seq

Increased expression (100):
- ZNF292 (zinc finger protein 292)
- KMT2C (lysine methyltransferase 2C)
- DST (dystonin)
- ADAM9 (ADAM metallopeptidase domain 9)
- TSC22D2 (TSC22 domain family member 2)
- MYO10 (myosin X)
- HSP90AB1 (heat shock protein 90 alpha family class B member 1)
- SLC38A2 (solute carrier family 38 member 2)
- FNDC3B (fibronectin type III domain containing 3B)
- WDR43 (WD repeat domain 43)
- MKLN1 (muskelin 1)
- MYH9 (myosin heavy chain 9)
- RERE (arginine-glutamic acid dipeptide repeats)
- PRKDC (protein kinase, DNA-activated, catalytic subunit)
- ZNF217 (zinc finger protein 217)
- SRRM2 (serine/arginine repetitive matrix 2)
- SUPT5H (SPT5 homolog, DSIF elongation factor subunit)
- PPP4R1 (protein phosphatase 4 regulatory subunit 1)
- TRIO (trio Rho guanine nucleotide exchange factor)
- NTM (neurotrimin)
- RBM33 (RNA binding motif protein 33)
- ZFAND3 (zinc finger AN1-type containing 3)
- PGAP1 (post-GPI attachment to proteins inositol deacylase 1)
- FAM168A (family with sequence similarity 168 member A)
- USP3 (ubiquitin specific peptidase 3)
- ENAH (ENAH actin regulator)
- RHEB (Ras homolog, mTORC1 binding)
- SYT1 (synaptotagmin 1)
- KMT2E (lysine methyltransferase 2E (inactive))
- HNRNPA1 (heterogeneous nuclear ribonucleoprotein A1)
- MB21D2 (Mab-21 domain containing 2)
- QKI (QKI, KH domain containing RNA binding)
- NPM1 (nucleophosmin 1)
- PTK2 (protein tyrosine kinase 2)
- EEF1A1 (eukaryotic translation elongation factor 1 alpha 1)
- HNRNPDL (heterogeneous nuclear ribonucleoprotein D like)
- CCN2 (cellular communication network factor 2)
- DNAJC5 (DnaJ heat shock protein family (Hsp40) member C5)
- NCKAP1 (NCK associated protein 1)
- PDGFC (platelet derived growth factor C)
- PDIA6 (protein disulfide isomerase family A member 6)
- HNRNPA2B1 (heterogeneous nuclear ribonucleoprotein A2/B1)
- NR6A1 (nuclear receptor subfamily 6 group A member 1)
- EIF3H (eukaryotic translation initiation factor 3 subunit H)
- NAMPT (nicotinamide phosphoribosyltransferase)
- ELF2 (E74 like ETS transcription factor 2)
- MED13L (mediator complex subunit 13L)
- CDC73 (cell division cycle 73)
- HSPA8 (heat shock protein family A (Hsp70) member 8)
- APP (amyloid beta precursor protein)
- PDS5B (PDS5 cohesin associated factor B)
- ZNF608 (zinc finger protein 608)
- EMP1 (epithelial membrane protein 1)
- LUC7L3 (LUC7 like 3 pre-mRNA splicing factor)
- MACF1 (microtubule actin crosslinking factor 1)
- FBXO11 (F-box protein 11)
- CTNNA3 (catenin alpha 3)
- CNOT1 (CCR4-NOT transcription complex subunit 1)
- PABPC1 (poly(A) binding protein cytoplasmic 1)
- HSPA9 (heat shock protein family A (Hsp70) member 9)
- MTF2 (metal response element binding transcription factor 2)
- PAWR (pro-apoptotic WT1 regulator)
- YAP1 (Yes1 associated transcriptional regulator)
- FIP1L1 (factor interacting with PAPOLA and CPSF1)
- PSME4 (proteasome activator subunit 4)
- TPM3 (tropomyosin 3)
- LUC7L2 (LUC7 like 2, pre-mRNA splicing factor)
- HBS1L (HBS1 like translational GTPase)
- SOX5 (SRY-box transcription factor 5)
- VMP1 (vacuole membrane protein 1)
- MIER1 (MIER1 transcriptional regulator)
- NBAS (NBAS subunit of NRZ tethering complex)
- SLC3A2 (solute carrier family 3 member 2)
- NUP58 (nucleoporin 58)
- VAPA (VAMP associated protein A)
- ATP5F1B (ATP synthase F1 subunit beta)
- PGK1 (phosphoglycerate kinase 1)
- HNRNPH3 (heterogeneous nuclear ribonucleoprotein H3)
- CPNE8 (copine 8)
- CAPZA2 (capping actin protein of muscle Z-line subunit alpha 2)
- NCOR2 (nuclear receptor corepressor 2)
- MEMO1 (mediator of cell motility 1)
- CKAP5 (cytoskeleton associated protein 5)
- CABLES1 (Cdk5 and Abl enzyme substrate 1)
- KIF1B (kinesin family member 1B)
- RIOK3 (RIO kinase 3)
- PICALM (phosphatidylinositol binding clathrin assembly protein)
- GASK1B (golgi associated kinase 1B)
- ANXA5 (annexin A5)
- TBC1D12 (TBC1 domain family member 12)
- LRRN3 (leucine rich repeat neuronal 3)
- EPB41L2 (erythrocyte membrane protein band 4.1 like 2)
- SACS (sacsin molecular chaperone)
- DYRK1A (dual specificity tyrosine phosphorylation regulated kinase 1A)
- AFAP1 (actin filament associated protein 1)
- UBA2 (ubiquitin like modifier activating enzyme 2)
- EIF4H (eukaryotic translation initiation factor 4H)
- TCERG1 (transcription elongation regulator 1)
- FXR1 (FMR1 autosomal homolog 1)
- HNRNPM (heterogeneous nuclear ribonucleoprotein M)

Decreased expression (100):
VIM, NUCKS1, CDH10, HSPA5, TMSB10, RBMS3, GAPDH, PCDH9, HSP90AA1, PCLO, RPS8, MARCKS, GNAS, CDH6, IRF2BP2, PTMA, ERBB4, RPLP1, COL1A2, CADM2, SNX6, RPL35A, ISG15, MYL12B, ACTG1,
RPS16, ARHGAP5, PEG10, FNDC3A, ADGRL2, HSPB1, CAVIN1, ARL6IP1, MEIS2, HSP90B1, CNRIP1, RPL31, COL3A1, MKI67, MAP4, B2M, YWHAB, RPS6, RPS24, PDIA3, RFPL4B, UACA, HMGB1, RPS27, RPL38,
TOP2A, SEMA3C, HMGB2, BACH2, NRG1, SERF2, CALM2, RPL9, APOE, NUSAP1, GBE1, LOC102724023, HSPD1, RALGAPA1, TPT1, FTL, PNRC1, CITED2, SMC5, MTDH, PSMA7, THOC2, RDX, RPS19, STAU1,
CALM1, LDHA, INTS6, HNRNPH1, PAFAH1B1, PIAS1, FBXO27, CACNA2D1, HS3ST5, RSL1D1, GPC3, ANKRD12, CCDC34, RPS21, TAF1D, FAM177A1, BAZ1B, PARK7, TEX11, ANLN, FOXP2, TPR, NDRG1, NCOR1, TXNRD1

Gene set: Berbamine_NCI-H661
Berbamine perturbation in NCI-H661 cell line (Tahoe Therapeutics)
